Gene list: CPC016 MCF7 24H-dihydrosamidin-10.0
Species: Homo sapiens
Database: Enrichr library LINCS L1000 Chem Pert
Set type: genes differentially expressed after treatment with a drug or compound
Resource: https://clue.io/

Up-regulated or higher (31):
AKR1C1, ANXA2P1, ASPH, BZW1, CAPG, CAPRIN1, CCKBR, CCND2, CLN5, CRB1, DMAC2, ENDOU, FOXG1, HESX1, HNRNPH2, IFNA2, IGFALS, IQSEC3, ITGA5, ITGA6, MAGOHB, MEAK7, MIA2, MYO1F, NTRK2,
SLC27A3, TAPBPL, TRPM3, TSPAN3, ZXDB, ZXDC

Down-regulated or lower (20):
IKBKE, APOOL, CHML, ANKRA2, MLLT11, C6orf62, GHITM, APBA1, SMAD3, CCNC, CLINT1, DIMT1, ATP6V0E2, KCNA10, DCHS2, ACOX1, EPOR, SKIC2, C1orf35, ENPP1
